Organism: Homo sapiens
Source: Harmonizome dataset Tahoe Therapeutics Tahoe 100M Perturbation Atlas
Set type: drug perturbation
Association: gene-drug perturbation associations by differential expression of gene following drug perturbation
Measurement: gene expression by RNA-seq

Increased expression (100):
- GMDS (GDP-mannose 4,6-dehydratase)
- ARHGAP26 (Rho GTPase activating protein 26)
- EXT1 (exostosin glycosyltransferase 1)
- DNAJC15 (DnaJ heat shock protein family (Hsp40) member C15)
- EPSTI1 (epithelial stromal interaction 1)
- CYP3A5 (cytochrome P450 family 3 subfamily A member 5)
- STS (steroid sulfatase)
- SPATA13 (spermatogenesis associated 13)
- SMAD3 (SMAD family member 3)
- SYNE2 (spectrin repeat containing nuclear envelope protein 2)
- ERBIN (erbb2 interacting protein)
- VCL (vinculin)
- CTNNA1 (catenin alpha 1)
- CHST11 (carbohydrate sulfotransferase 11)
- VMP1 (vacuole membrane protein 1)
- MAP7 (microtubule associated protein 7)
- TRIO (trio Rho guanine nucleotide exchange factor)
- PLSCR2 (phospholipid scramblase 2)
- HCN1 (hyperpolarization activated cyclic nucleotide gated potassium channel 1)
- LRCH1 (leucine rich repeats and calponin homology domain containing 1)
- GCLC (glutamate-cysteine ligase catalytic subunit)
- ASPH (aspartate beta-hydroxylase)
- NPSR1 (neuropeptide S receptor 1)
- INTS6 (integrator complex subunit 6)
- EPHB2 (EPH receptor B2)
- IGF1R (insulin like growth factor 1 receptor)
- STAT1 (signal transducer and activator of transcription 1)
- LYZ (lysozyme)
- LPP (LIM domain containing preferred translocation partner in lipoma)
- HUWE1 (HECT, UBA and WWE domain containing E3 ubiquitin protein ligase 1)
- LMO7 (LIM domain 7)
- ITGA6 (integrin subunit alpha 6)
- PHF3 (PHD finger protein 3)
- DOCK1 (dedicator of cytokinesis 1)
- APP (amyloid beta precursor protein)
- MSI2 (musashi RNA binding protein 2)
- MAP3K5 (mitogen-activated protein kinase kinase kinase 5)
- NR6A1 (nuclear receptor subfamily 6 group A member 1)
- PRKCA (protein kinase C alpha)
- MX1 (MX dynamin like GTPase 1)
- SETX (senataxin)
- DIAPH1 (diaphanous related formin 1)
- LAMA4 (laminin subunit alpha 4)
- RALGAPA2 (Ral GTPase activating protein catalytic subunit alpha 2)
- SIPA1L2 (signal induced proliferation associated 1 like 2)
- EIF4G3 (eukaryotic translation initiation factor 4 gamma 3)
- SAMD12 (sterile alpha motif domain containing 12)
- ANKRD10 (ankyrin repeat domain 10)
- PLA2G2A (phospholipase A2 group IIA)
- RIGI (RNA sensor RIG-I)
- TJP1 (tight junction protein 1)
- AKAP13 (A-kinase anchoring protein 13)
- FHIT (fragile histidine triad diadenosine triphosphatase)
- RAB10 (RAB10, member RAS oncogene family)
- PTPN12 (protein tyrosine phosphatase non-receptor type 12)
- RAD51B (RAD51 paralog B)
- SDC4 (syndecan 4)
- SHB (SH2 domain containing adaptor protein B)
- SIPA1L1 (signal induced proliferation associated 1 like 1)
- DIP2B (DIP2 acetate--CoA ligase B (putative))
- ATP11A (ATPase phospholipid transporting 11A)
- ABCA1 (ATP binding cassette subfamily A member 1)
- MCU (mitochondrial calcium uniporter)
- MAP4K4 (mitogen-activated protein kinase kinase kinase kinase 4)
- FAF1 (Fas associated factor 1)
- IMMP2L (inner mitochondrial membrane peptidase subunit 2)
- POF1B (POF1B actin binding protein)
- FAT1 (FAT atypical cadherin 1)
- TM4SF19 (transmembrane 4 L six family member 19)
- DGKH (diacylglycerol kinase eta)
- BAIAP2L1 (BAR/IMD domain containing adaptor protein 2 like 1)
- RNF213 (ring finger protein 213)
- MAML2 (mastermind like transcriptional coactivator 2)
- BCL2L1 (BCL2 like 1)
- CDC42BPA (CDC42 binding protein kinase alpha)
- SEPTIN9 (septin 9)
- ZCCHC7 (zinc finger CCHC-type containing 7)
- PDLIM5 (PDZ and LIM domain 5)
- ANXA2 (annexin A2)
- AGAP1 (ArfGAP with GTPase domain, ankyrin repeat and PH domain 1)
- ZSWIM6 (zinc finger SWIM-type containing 6)
- TOX3 (TOX high mobility group box family member 3)
- TCF12 (transcription factor 12)
- HSPH1 (heat shock protein family H (Hsp110) member 1)
- MCTP1 (multiple C2 and transmembrane domain containing 1)
- LRBA (LPS responsive beige-like anchor protein)
- ITGA2 (integrin subunit alpha 2)
- HIVEP2 (HIVEP zinc finger 2)
- FOXO1 (forkhead box O1)
- PRKCE (protein kinase C epsilon)
- UGGT2 (UDP-glucose glycoprotein glucosyltransferase 2)
- DIAPH2 (diaphanous related formin 2)
- IFNGR1 (interferon gamma receptor 1)
- TMEM65 (transmembrane protein 65)
- ELOF1 (elongation factor 1)
- MGAT5 (alpha-1,6-mannosylglycoprotein 6-beta-N-acetylglucosaminyltransferase)
- EXOC4 (exocyst complex component 4)
- PDZD8 (PDZ domain containing 8)
- ARIH1 (ariadne RBR E3 ubiquitin protein ligase 1)
- CDK13 (cyclin dependent kinase 13)

Decreased expression (100):
- B2M (beta-2-microglobulin)
- HSP90B1 (heat shock protein 90 beta family member 1)
- TPT1 (tumor protein, translationally-controlled 1)
- GAPDH (glyceraldehyde-3-phosphate dehydrogenase)
- HLA-B (major histocompatibility complex, class I, B)
- NDRG1 (N-myc downstream regulated 1)
- LCN2 (lipocalin 2)
- MBNL2 (muscleblind like splicing regulator 2)
- HSPA5 (heat shock protein family A (Hsp70) member 5)
- TXNIP (thioredoxin interacting protein)
- P4HB (prolyl 4-hydroxylase subunit beta)
- H1-0 (H1.0 linker histone)
- EIF1 (eukaryotic translation initiation factor 1)
- ZMYND8 (zinc finger MYND-type containing 8)
- RPL35A (ribosomal protein L35a)
- RPS6 (ribosomal protein S6)
- P4HA1 (prolyl 4-hydroxylase subunit alpha 1)
- RPLP1 (ribosomal protein lateral stalk subunit P1)
- CPEB4 (cytoplasmic polyadenylation element binding protein 4)
- ZKSCAN1 (zinc finger with KRAB and SCAN domains 1)
- PABPC1 (poly(A) binding protein cytoplasmic 1)
- TMSB10 (thymosin beta 10)
- UBC (ubiquitin C)
- TOP2A (DNA topoisomerase II alpha)
- IRF1 (interferon regulatory factor 1)
- PDIA3 (protein disulfide isomerase family A member 3)
- RHOBTB3 (Rho related BTB domain containing 3)
- WSB1 (WD repeat and SOCS box containing 1)
- ZFP36L1 (ZFP36 like 1 zinc finger CCCH-type)
- GNAS (GNAS complex locus)
- PTMA (prothymosin alpha)
- HLA-A (major histocompatibility complex, class I, A)
- MT2A (metallothionein 2A)
- LDHA (lactate dehydrogenase A)
- CALR (calreticulin)
- RNF149 (ring finger protein 149)
- HLA-C (major histocompatibility complex, class I, C)
- RPL12 (ribosomal protein L12)
- EGR1 (early growth response 1)
- RPS19 (ribosomal protein S19)
- NEDD9 (neural precursor cell expressed, developmentally down-regulated 9)
- KRT19 (keratin 19)
- RPL34 (ribosomal protein L34)
- ELF3 (E74 like ETS transcription factor 3)
- RBM39 (RNA binding motif protein 39)
- NCKAP5 (NCK associated protein 5)
- H3-3B (H3.3 histone B)
- CSTB (cystatin B)
- NUCKS1 (nuclear casein kinase and cyclin dependent kinase substrate 1)
- DIAPH3 (diaphanous related formin 3)
- EGLN3 (egl-9 family hypoxia inducible factor 3)
- AGR2 (anterior gradient 2, protein disulphide isomerase family member)
- ERO1A (endoplasmic reticulum oxidoreductase 1 alpha)
- AP3B1 (adaptor related protein complex 3 subunit beta 1)
- MORF4L2 (mortality factor 4 like 2)
- IFI27 (interferon alpha inducible protein 27)
- RBPJ (recombination signal binding protein for immunoglobulin kappa J region)
- PERP (p53 apoptosis effector related to PMP22)
- AHI1 (Abelson helper integration site 1)
- RBCK1 (RANBP2-type and C3HC4-type zinc finger containing 1)
- MKI67 (marker of proliferation Ki-67)
- UGDH (UDP-glucose 6-dehydrogenase)
- LMAN1 (lectin, mannose binding 1)
- LOC112694756 (uncharaterized LOC112694756)
- TPI1 (triosephosphate isomerase 1)
- TMPRSS4 (transmembrane serine protease 4)
- RPL23 (ribosomal protein L23)
- FTL (ferritin light chain)
- PCK1 (phosphoenolpyruvate carboxykinase 1)
- GPRC5A (G protein-coupled receptor class C group 5 member A)
- MXD1 (MAX dimerization protein 1)
- RPL26 (ribosomal protein L26)
- DHRS3 (dehydrogenase/reductase 3)
- ATP2C2 (ATPase secretory pathway Ca2+ transporting 2)
- RAB1A (RAB1A, member RAS oncogene family)
- ENO1 (enolase 1)
- SMIM14 (small integral membrane protein 14)
- MT1X (metallothionein 1X)
- IFI6 (interferon alpha inducible protein 6)
- ARL6IP1 (ARL6 interacting reticulophagy regulator 1)
- S100A10 (S100 calcium binding protein A10)
- ZNF395 (zinc finger protein 395)
- RAB11FIP1 (RAB11 family interacting protein 1)
- RPL19 (ribosomal protein L19)
- UBE2B (ubiquitin conjugating enzyme E2 B)
- PRRC2C (proline rich coiled-coil 2C)
- RRBP1 (ribosome binding protein 1)
- ACBD3 (acyl-CoA binding domain containing 3)
- POLR2A (RNA polymerase II subunit A)
- RPL11 (ribosomal protein L11)
- SPDYA (speedy/RINGO cell cycle regulator family member A)
- RPL9 (ribosomal protein L9)
- SPG11 (SPG11 vesicle trafficking associated, spatacsin)
- GOLPH3L (golgi phosphoprotein 3 like)
- CXXC5 (CXXC finger protein 5)
- UQCRB (ubiquinol-cytochrome c reductase binding protein)
- ANXA1 (annexin A1)
- HLA-E (major histocompatibility complex, class I, E)
- HDLBP (high density lipoprotein binding protein)
- MBOAT2 (membrane bound glycerophospholipid O-acyltransferase 2)

Gene set: Mitoxantrone (dihydrochloride)_COLO 205
Mitoxantrone (dihydrochloride) perturbation in COLO 205 cell line (Tahoe Therapeutics)
